# LJP006 A375 24H-PI-103-0.12

Organism: Homo sapiens
Source: Enrichr library LINCS L1000 Chem Pert
Set type: genes differentially expressed after treatment with a drug or compound
Resource: https://clue.io/

Up-regulated or higher (69):
- CXCL3 (C-X-C motif chemokine ligand 3)
- CD55 (CD55 molecule (Cromer blood group))
- AHNAK2 (AHNAK nucleoprotein 2)
- PTGS1 (prostaglandin-endoperoxide synthase 1)
- SCD5 (stearoyl-CoA desaturase 5)
- VPS51 (VPS51 subunit of GARP complex)
- FOLR1 (folate receptor alpha)
- TCN1 (transcobalamin 1)
- PCSK6 (proprotein convertase subtilisin/kexin type 6)
- OPHN1 (oligophrenin 1)
- ATP9A (ATPase phospholipid transporting 9A)
- NEAT1 (nuclear paraspeckle assembly transcript 1)
- ARG1 (arginase 1)
- LGALS4 (galectin 4)
- CAPN3 (calpain 3)
- THBD (thrombomodulin)
- ETV1 (ETS variant transcription factor 1)
- H2BC5 (H2B clustered histone 5)
- NOP53 (NOP53 ribosome biogenesis factor)
- EDN1 (endothelin 1)
- CCN2 (cellular communication network factor 2)
- PRKACB (protein kinase cAMP-activated catalytic subunit beta)
- SLC25A6 (solute carrier family 25 member 6)
- CEACAM6 (CEA cell adhesion molecule 6)
- MAF (MAF bZIP transcription factor)
- IMPDH2 (inosine monophosphate dehydrogenase 2)
- CAV1 (caveolin 1)
- F2RL1 (F2R like trypsin receptor 1)
- TPP1 (tripeptidyl peptidase 1)
- H2AC6 (H2A clustered histone 6)
- SAT1 (spermidine/spermine N1-acetyltransferase 1)
- OPTN (optineurin)
- HLA-DPA1 (major histocompatibility complex, class II, DP alpha 1)
- SQSTM1 (sequestosome 1)
- CAMK2N1 (calcium/calmodulin dependent protein kinase II inhibitor 1)
- COMP (cartilage oligomeric matrix protein)
- PRG2 (proteoglycan 2, pro eosinophil major basic protein)
- SAMD4A (sterile alpha motif domain containing 4A)
- ABLIM1 (actin binding LIM protein 1)
- ANKRD10 (ankyrin repeat domain 10)
- PBXIP1 (PBX homeobox interacting protein 1)
- SELENOP (selenoprotein P)
- TPCN1 (two pore segment channel 1)
- PTPRO (protein tyrosine phosphatase receptor type O)
- MVP (major vault protein)
- MAFF (MAF bZIP transcription factor F)
- DLK1 (delta like non-canonical Notch ligand 1)
- CPA3 (carboxypeptidase A3)
- GPNMB (glycoprotein nmb)
- NET1 (neuroepithelial cell transforming 1)
- HMGA2 (high mobility group AT-hook 2)
- COL8A2 (collagen type VIII alpha 2 chain)
- FBN1 (fibrillin 1)
- SOBP (sine oculis binding protein homolog)
- VWF (von Willebrand factor)
- TFPI2 (tissue factor pathway inhibitor 2)
- TP53 (tumor protein p53)
- HDAC6 (histone deacetylase 6)
- MARCKS (myristoylated alanine rich protein kinase C substrate)
- GOLGA8H (golgin A8 family member H)
- KLF5 (KLF transcription factor 5)
- BEX3 (brain expressed X-linked 3)
- SNHG32 (small nucleolar RNA host gene 32)
- CLC (Charcot-Leyden crystal galectin)
- PHYH (phytanoyl-CoA 2-hydroxylase)
- CCNB1IP1 (cyclin B1 interacting protein 1)
- GAB2 (GRB2 associated binding protein 2)
- CRISP3 (cysteine rich secretory protein 3)
- TPSB2 (tryptase beta 2)

Down-regulated or lower (51):
ALDOC, ANP32E, ATAD2, AURKA, CCNA2, CCNB1, CCND3, CCNE2, CCNF, CDC25A, CDC42, CDC45, CENPA, CREB1, CYP1B1, DBF4, DDIT4, DLGAP5, DTL, E2F8, FEN1, FKBP5, GINS2, GTSE1, HMGB2,
HS3ST1, HSPA1A, KIF14, KIF20A, KPNA2, LMNB1, MCM10, MMP12, NUSAP1, PCLAF, PLAC8, POLE2, POLG2, PSAT1, RAD51C, RGS2, RRM2, S100A7, S100A9, SELENOT, SHCBP1, SMAGP, SRSF7, SUV39H1, TFRC,
USP6NL
